# Live Erythroblasts Trcn0000005418 Riok3 GSE103122 1

Organism: Homo sapiens
Source: Enrichr library RNAseq Automatic GEO Signatures Human
Set type: genes differentially expressed between conditions of a GEO RNA-seq study

Up-regulated or higher (250):
AHNAK, SEH1L, ZBTB41, DUSP14, ZNF711, MEST, THEM4, DIMT1, RUVBL1, NR2C2AP, GNL3, MRPL21, DDX31, RAB34, PRKD3, TMEM117, RYR3, YARS2, QRSL1, TIMCC, SLC35F2, FST, ATP8A1, TMEM263, POGLUT2,
POLR1F, RRAGD, GPSM1, FAM89A, NPR3, FAM216A, TRMT11, DUSP12, PTPN13, CNRIP1, STMN3, COA7, GPD1L, C11orf21, TOM1L1, BMAL2, PM20D2, WDR36, ARL14EP, ADPGK, ZNF799, NIPSNAP2, MRPL13, PDSS1, RRAS2,
INVS, CD63, SLC4A7, ANKRD36B, DNAH14, PACC1, ENPP3, SLC25A33, MATCAP2, KLHL23, POGK, TMA16, ICAM2, MRPL32, ABL2, FYTTD1, TSPAN3, MRPS23, APOE, ZDHHC21, ZFYVE9, MEF2C, NUDT15, MREG, DRAM1,
ADO, HOMER1, ADAT2, EPB41L5, ZFYVE16, SNX30, CROT, RIOK2, NIFK, PRRG1, RRP1, NOC3L, WDR75, TRIT1, PALM2AKAP2, TRPC1, RRN3P2, POLR1B, CBFB, PAPSS1, NOL4L, WDR35, GMFB, PPA1, MAOA,
SCN9A, KCTD15, TBC1D4, ARMCX6, SHLD2, HEATR3, RPL22L1, TTC38, DDN, FAM199X, PUS7, NAA25, MLH3, EXOSC7, HS2ST1, AASDHPPT, STK26, DFFB, ITPR2, MAGEH1, RBFA, RHOBTB3, PDF, TNFRSF25, FUT8,
GALE, SMYD3, CCNB1IP1, ENTR1, PUM3, POLR3G, SNX14, AP1AR, LRP8, WDR43, ANO6, PALS2, ACSM3, RNF130, CYFIP1, UGGT2, COPRS, ASPH, SMYD2, RABEPK, WDR3, FUCA2, VIM, PLXNC1, RNF149,
CPA3, FUOM, SRFBP1, HPGD, ERO1A, MIPEP, NARS2, TRUB2, CERS1, UBE3D, PCNX4, DOK3, FASTKD2, FABP5, CASD1, SFT2D3, BOD1, TCEAL8, PAK1IP1, ZNF35, FKTN, PGBD1, ZSCAN9, TP53RK, IRF6,
CBR1, SNX18, GRPEL1, CLNS1A, ALKBH2, CCDC138, CENPV, PEX3, EXTL2, LAPTM4B, DNAJC12, ANKRD10, USP13, AGK, ANKRD50, SLC16A9, UAP1, BEX3, ARHGEF6, FSD1L, SINHCAF, RINL, SEC23A, TULP4, LAMB2,
IL27RA, SLC25A43, VDAC1P8, MAGEF1, KCNQ5, CPNE3, NDUFAF4, OSBPL1A, DENND10, BPNT1, PNMA6A, GNPNAT1, CPXM1, HMGN3, TRMT10C, KBTBD6, DOCK2, MANBA, AGPAT5, PRXL2C, SACS, MICU3, ACAD11, FAM162A, RYK,
ASIC4, NAB2, WNT5B, EGFL7, NAE1, ADGRA3, TARBP1, FDX1, POLR1C, ERCC8, UTRN, INTS10, TSEN2, IMPACT, RRN3P1, SMAD5, SYCP2L, RPAP3, TSR1, PNPT1, TSPAN6, TEX10, ACP3, PDIA5, FZD3

Down-regulated or lower (250):
F11R, ERMAP, TCF3, HBB, TEPSIN, KLHDC8A, ERFE, TMUB2, KIF18B, NARF, RANBP10, PRDX2, EPB42, AMPD3, ATG4D, REEP4, PPP1R9B, WBP2, TUBA4A, SLC6A8, HBG2, BPGM, SBF1, HDAC5, CMPK2,
DNAJB2, BCL2L1, PLEKHM1, AP2A1, OSBP2, CYSTM1, ARF1, TNXB, PHLPP2, ATG13, MARCHF8, ST6GALNAC4, SLC25A37, MARCHF2, TAPBP, SLFN14, SLC1A5, TENT5C, SMOX, YPEL4, ODAD4, PPME1, PRR5, SLC25A42, STK40,
PSAT1, DMTN, MINK1, RAP1GAP, SLC7A5, ATF3, TMCC2, PLEKHH3, RETREG2, ZNF592, EPHA3, PNPLA6, EPOR, LRRC8A, ASF1B, FOXM1, PTMS, JUND, ASCC2, NUDT4, RHCE, ZSWIM8, NPIPA1, BLOC1S1, RXRA,
TRIOBP, OPTN, PKMYT1, DIPK2A, FAM89B, KDM7A, HBD, CDKN2D, DCAF15, AAAS, GTPBP2, WASH5P, KEL, RIOK3, UBE2O, RSAD2, HBA1, NATD1, CALCOCO1, ITPRIP, WWC3, EPN2, CCNDBP1, MAU2, KIAA0930,
ASNS, QSOX2, DPM2, CASZ1, RAD23A, CARM1, SLC6A9, INPP5K, SLC7A1, RFFL, ACSL6, TREML2, WNK1, ZFYVE1, SLC2A1, PPP6R1, NUDT4B, SHARPIN, MAFG, NFIX, UBAP1, WWP2, LRRN2, RORA, KMT5A,
FAXDC2, SH3GL1, RAB1B, SLC22A23, RBM38, MBNL2, WDTC1, H1-10, CTDSP1, AGPAT4, RNF167, ANKH, CDCA8, MAP3K8, UBALD2, GTPBP1, MAP2K3, GRAP2, GDPD5, PIM2, CA2, MYBL2, SLC25A39, FHDC1, ANK1,
HECTD4, GCLC, ZBTB7A, SLC22A4, CENPT, MRFAP1, AQP1, RAB11FIP4, NAPA, NINJ2, SSBP3, CBX7, GSK3A, FMNL3, MICAL2, SUN2, FZR1, SAMD1, H1-0, FURIN, SLC29A1, GPCPD1, TANGO2, YPEL3, GYPE,
TGM2, ENDOD1, TOM1L2, FKBP8, ADD1, FAM117A, E2F2, CCNF, GDI1, CR1L, STXBP2, BTG2, HNRNPUL1, PIGQ, KLF13, ATG2A, STOM, PTK2B, SLC4A1, SEC14L1, OTUD5, RNF187, TACC3, ATG9A, TK1,
MFHAS1, KHNYN, SOX6, IRF9, ATOSB, CR1, CAPN1, HCFC1, TMEM63B, ATF6B, CNPPD1, TMOD2, HMBS, ZC3H4, FRY, MAZ, CLPTM1, SH2B3, ULK1, TNK2, PCNT, TSPAN5, PPP1R15A, GRINA, TNS1,
TRAK2, FOXO3, IQGAP3, UBE2C, OGDH, MKNK2, INCENP, TCP11L2, ACHE, HECA, MTMR3, TBC1D22B, SLC10A3, SLX4, NUCB1, TSPO2, RIPOR3, EIF4EP1, CMKLR1, CLK3, KREMEN1, SPTB, TMEM86B, NUDT4P2, GTSE1

Study: GSE103122
